Vemurafenib_A-172
Homo sapiens, Harmonizome dataset Tahoe Therapeutics Tahoe 100M Perturbation Atlas

Vemurafenib perturbation in A-172 cell line (Tahoe Therapeutics)

Set type: drug perturbation
Association: gene-drug perturbation associations by differential expression of gene following drug perturbation
Measurement: gene expression by RNA-seq

Increased expression (100):
- GAPDH (glyceraldehyde-3-phosphate dehydrogenase)
- SPARC (secreted protein acidic and cysteine rich)
- TRIO (trio Rho guanine nucleotide exchange factor)
- HDAC9 (histone deacetylase 9)
- CALR (calreticulin)
- GBE1 (1,4-alpha-glucan branching enzyme 1)
- KCNMA1 (potassium calcium-activated channel subfamily M alpha 1)
- ABL2 (ABL proto-oncogene 2, non-receptor tyrosine kinase)
- PALM2AKAP2 (PALM2 and AKAP2 fusion)
- S100A10 (S100 calcium binding protein A10)
- P4HB (prolyl 4-hydroxylase subunit beta)
- ACTG1 (actin gamma 1)
- HSP90B1 (heat shock protein 90 beta family member 1)
- LDHA (lactate dehydrogenase A)
- MAP1B (microtubule associated protein 1B)
- TMSB10 (thymosin beta 10)
- DST (dystonin)
- CSTB (cystatin B)
- HSP90AB1 (heat shock protein 90 alpha family class B member 1)
- BHLHE40 (basic helix-loop-helix family member e40)
- HSPB1 (heat shock protein family B (small) member 1)
- RND3 (Rho family GTPase 3)
- HSPA5 (heat shock protein family A (Hsp70) member 5)
- EEF2 (eukaryotic translation elongation factor 2)
- MDM2 (MDM2 proto-oncogene)
- L1CAM (L1 cell adhesion molecule)
- PODXL (podocalyxin like)
- PEA15 (proliferation and apoptosis adaptor protein 15)
- CDH13 (cadherin 13)
- VIM (vimentin)
- SERPINE1 (serpin family E member 1)
- SQSTM1 (sequestosome 1)
- S100A6 (S100 calcium binding protein A6)
- PTMA (prothymosin alpha)
- POTEF (POTE ankyrin domain family member F)
- EZR (ezrin)
- PRKAG2 (protein kinase AMP-activated non-catalytic subunit gamma 2)
- NDRG1 (N-myc downstream regulated 1)
- CCND1 (cyclin D1)
- RHOBTB3 (Rho related BTB domain containing 3)
- TPM4 (tropomyosin 4)
- AHNAK2 (AHNAK nucleoprotein 2)
- ALCAM (activated leukocyte cell adhesion molecule)
- MBNL2 (muscleblind like splicing regulator 2)
- GPRC5A (G protein-coupled receptor class C group 5 member A)
- RAB7A (RAB7A, member RAS oncogene family)
- HSP90AA1 (heat shock protein 90 alpha family class A member 1)
- HERC4 (HECT and RLD domain containing E3 ubiquitin protein ligase 4)
- RHOA (ras homolog family member A)
- YWHAG (tyrosine 3-monooxygenase/tryptophan 5-monooxygenase activation protein gamma)
- RABGEF1 (RAB guanine nucleotide exchange factor 1)
- ETS1 (ETS proto-oncogene 1, transcription factor)
- ANXA1 (annexin A1)
- NAV2 (neuron navigator 2)
- SLC39A14 (solute carrier family 39 member 14)
- PFN1 (profilin 1)
- LMNA (lamin A/C)
- PRRC2C (proline rich coiled-coil 2C)
- GOLGA4 (golgin A4)
- FBXL7 (F-box and leucine rich repeat protein 7)
- GADD45A (growth arrest and DNA damage inducible alpha)
- JUN (Jun proto-oncogene, AP-1 transcription factor subunit)
- FLNA (filamin A)
- HIVEP2 (HIVEP zinc finger 2)
- EGFR (epidermal growth factor receptor)
- PDIA3 (protein disulfide isomerase family A member 3)
- SPTBN1 (spectrin beta, non-erythrocytic 1)
- ANKRD11 (ankyrin repeat domain 11)
- ZMIZ1 (zinc finger MIZ-type containing 1)
- CREB5 (cAMP responsive element binding protein 5)
- KLF6 (KLF transcription factor 6)
- ITPR3 (inositol 1,4,5-trisphosphate receptor type 3)
- RPS6 (ribosomal protein S6)
- ITGA3 (integrin subunit alpha 3)
- FTH1 (ferritin heavy chain 1)
- RPL12 (ribosomal protein L12)
- PPP1R15A (protein phosphatase 1 regulatory subunit 15A)
- FOSL1 (FOS like 1, AP-1 transcription factor subunit)
- EIF1 (eukaryotic translation initiation factor 1)
- INSIG1 (insulin induced gene 1)
- RASAL2 (RAS protein activator like 2)
- PHLDB2 (pleckstrin homology like domain family B member 2)
- DSPP (dentin sialophosphoprotein)
- BZW1 (basic leucine zipper and W2 domains 1)
- SLC39A11 (solute carrier family 39 member 11)
- FTL (ferritin light chain)
- TAOK1 (TAO kinase 1)
- MSANTD3 (Myb/SANT DNA binding domain containing 3)
- DDIT4 (DNA damage inducible transcript 4)
- RPLP2 (ribosomal protein lateral stalk subunit P2)
- ANKRD30B (ankyrin repeat domain 30B)
- PPM1D (protein phosphatase, Mg2+/Mn2+ dependent 1D)
- NEDD4 (NEDD4 E3 ubiquitin protein ligase)
- UBE2H (ubiquitin conjugating enzyme E2 H)
- YWHAE (tyrosine 3-monooxygenase/tryptophan 5-monooxygenase activation protein epsilon)
- EGR1 (early growth response 1)
- C1D (C1D nuclear receptor corepressor)
- CENPF (centromere protein F)
- FSTL1 (follistatin like 1)
- RPS8 (ribosomal protein S8)

Decreased expression (100):
DCBLD2, FBN1, PLAT, COL5A2, IGFBP3, COL8A1, ERRFI1, COL1A2, ADAMTS6, PSD3, SEMA5A, FNDC3B, AKAP12, ZC3HAV1, NAV1, CACNA2D3, TFPI, HIVEP3, PDE4D, ABI3BP, MT2A, LOX, FN1, COL5A1, SP3,
STC1, COL3A1, PRSS23, MX2, SOD2, ITGB1, GPC6, WWTR1, NHS, OGA, SVIL, IFIT3, ZBTB20, SBF2, SLC5A3, SUCNR1, DPYSL3, AFAP1, RIGI, ITGA2, RSAD2, RUNX1, AKT3, MAP4K4, TMOD1,
P4HA1, ARL4C, LUC7L3, SERPINE2, FRMD5, GLIS3, KCNQ5, CRIM1, LOXL2, DHRSX, RBM25, MTSS1, KIFAP3, COL4A2, NFKBIZ, XPO1, IFI44, JAZF1, ABCA1, RFTN1, ANKRD36, MYOF, SLC22A23, DDX60, MARCKS,
MT1X, SLC8A1, DLG1, ADAR, PPFIBP1, MED13L, COL6A1, ARL15, RPS6KC1, DDX17, LHFPL6, SDC4, WSB1, MAP3K2, IFIT2, PRKD3, ZNF217, FRMD4A, ABCC4, TRIM56, TTC3, APAF1, TPM1, AUTS2, SETD5
